Set: CPC020 A549 6H-BRD-K64517075-10.0
Species: Homo sapiens
Database: Enrichr library LINCS L1000 Chem Pert
Set type: genes differentially expressed after treatment with a drug or compound
Resource: https://clue.io/

Up-regulated or higher (120):
ABCA5, ABCA6, ABHD6, ACSBG1, ADAMTS7, ADCY2, ADCYAP1, ADH5, AK2, ALDH7A1, AMDHD2, APEH, AQP1, ARHGAP33, ARHGAP35, ARID1A, ARID5B, ARRB2, ASRGL1, ATP11A, ATP1A1, ATP2B1, ATP2B3, ATP2C1, ATP6V0A1,
ATXN10, ATXN2L, B9D2, BAHCC1, BCKDK, BCL10, BCLAF1, BTF3P11, C11orf71, CACNG4, CACNG5, CALU, CAPN10, CARMIL1, CCDC59, CCL25, CCND2, CCR9, CD44, CENPS, CEP72, CFH, CHD8, CLDN7, CLN8,
COCH, COL1A1, CST8, DHRS12, DLEC1, DMP1, DPM2, DPYSL4, EMC7, EN1, ESR1, FAIM, FBXL12, FCGR2C, FOXJ3, GNAI3, GNG13, GPR107, GPRASP3, H4C4, HEMK1, HIGD2A, HNF4G, HOXB8, HTR2C,
IL22RA1, INPP5B, ITGB5, JPT2, KCTD5, KIF5C, LAP3, MPC1, NABP1, NEU2, NFIB, NOS3, NRP1, NTRK2, OR2B2, PGRMC1, PHKB, POLR1HASP, PRCP, RASA1, SEC22B, SLC5A6, SYK, TBC1D1, TERF2IP,
UTP14A, WASHC3, XBP1, ZNF783, ZNF79, ZNF839, ZNF84, ZNF93, ZNHIT1, ZNHIT2, ZNHIT3, ZNHIT6, ZNRF4, ZP2, ZPBP, ZRSR2, ZSCAN12, ZSCAN16, ZYX, ZZEF1

Down-regulated or lower (50):
- DOCK6 (dedicator of cytokinesis 6)
- GFPT1 (glutamine--fructose-6-phosphate transaminase 1)
- HSPA13 (heat shock protein family A (Hsp70) member 13)
- FBXO9 (F-box protein 9)
- OR7C1 (olfactory receptor family 7 subfamily C member 1)
- KAZN (kazrin, periplakin interacting protein)
- PHGDH (phosphoglycerate dehydrogenase)
- CXCL2 (C-X-C motif chemokine ligand 2)
- PLEKHM1 (pleckstrin homology and RUN domain containing M1)
- ACKR2 (atypical chemokine receptor 2)
- KPNA6 (karyopherin subunit alpha 6)
- TUBB6 (tubulin beta 6 class V)
- ST3GAL5 (ST3 beta-galactoside alpha-2,3-sialyltransferase 5)
- EGFR (epidermal growth factor receptor)
- DCTN5 (dynactin subunit 5)
- AFM (afamin)
- CDC14B (cell division cycle 14B)
- STX11 (syntaxin 11)
- YWHAE (tyrosine 3-monooxygenase/tryptophan 5-monooxygenase activation protein epsilon)
- CYP3A43 (cytochrome P450 family 3 subfamily A member 43)
- CLDN11 (claudin 11)
- SNTB2 (syntrophin beta 2)
- PARP2 (poly(ADP-ribose) polymerase 2)
- CTSE (cathepsin E)
- RNH1 (ribonuclease/angiogenin inhibitor 1)
- JMJD7 (jumonji domain containing 7)
- ABL1 (ABL proto-oncogene 1, non-receptor tyrosine kinase)
- CDC42 (cell division cycle 42)
- FAM234B (family with sequence similarity 234 member B)
- FAT1 (FAT atypical cadherin 1)
- GBE1 (1,4-alpha-glucan branching enzyme 1)
- MAMLD1 (mastermind like domain containing 1)
- SEC61A2 (SEC61 translocon subunit alpha 2)
- AMBN (ameloblastin)
- ACAA1 (acetyl-CoA acyltransferase 1)
- ACTN2 (actinin alpha 2)
- CD93 (CD93 molecule)
- KCNK7 (potassium two pore domain channel subfamily K member 7)
- MELK (maternal embryonic leucine zipper kinase)
- CD320 (CD320 molecule)
- CHML (CHM like Rab escort protein)
- ANXA11 (annexin A11)
- COX7B (cytochrome c oxidase subunit 7B)
- OLFML2B (olfactomedin like 2B)
- PLEKHH3 (pleckstrin homology, MyTH4 and FERM domain containing H3)
- MAN2B1 (mannosidase alpha class 2B member 1)
- NR4A2 (nuclear receptor subfamily 4 group A member 2)
- PTMA (prothymosin alpha)
- ASGR1 (asialoglycoprotein receptor 1)
- IL16 (interleukin 16)
